BRD-K69840642_HDAC6 inhibitor ISOX_LOVO_6.0_h_10.0_um
Homo sapiens, Harmonizome dataset LINCS L1000 CMAP Signatures of Differentially Expressed Genes for Small Molecules

Set type: small molecule perturbation
Association: gene-small molecule associations by differential expression of gene following small molecule perturbation
Measurement: gene expression by L1000 assay

Increased expression (119):
IDH1, RAP2A, MAN1A1, BAD, ACAA1, PEG10, TSPAN13, TUBA1A, GATM, WIPI1, SC5D, GSTM3, RAB11FIP1, METRN, ACOT7, CA2, SGCE, ARHGEF18, CYB5R1, ASMTL, HMGCS1, AMDHD2, SKAP2, CNN3, SESN1,
ZW10, ZNF586, SNX11, PHKG2, MT1X, GABARAPL2, FBXL12, FADS3, GLRX, PLA2G15, MXI1, SARAF, WDTC1, NME7, CYLD, CA1, ARHGAP29, IFI6, PAPSS2, TBPL1, AAMDC, MGST3, MCOLN1, ATP6V1D, PLD3,
MAPRE2, HSPA2, CDKN1C, OGA, GNAI2, UCP2, 1060P11.3, YPEL5, TOB1, RGS2, SGK1, TKTL1, MT1G, EIF1AY, PSENEN, LEFTY1, SERPINE2, HSDL2, CAP1, CHI3L1, TMEM41B, MT1F, HPGD, SLC1A1, ABAT,
TUBB2A, POLR2L, STX7, CORO1A, MAST3, RIOK3, SRPX, RAD9A, SERPINA5, BNIP3L, CADM1, SLC26A3, PRKCD, ADD3, VIM, PRKACB, CLDN10, CCNG2, MLF1, GPX3, CCND3, PTGER4, GUK1, LPXN, MMD,
SLC46A3, PCMT1, EPB41L2, DUSP10, ATG2A, CALM1, JPT1, ZSCAN18, EIF5A, ITM2C, SST, RPS4Y1, TRAK2, IDI1, GOLGA7, FDFT1, NOSIP, FAM117A, LPIN1

Decreased expression (110):
ACSL1 ADIRF AGTR1 AKAP8 ALDH5A1 ANP32A ANXA2 AQP3 ASS1 ATF1 ATF5 AUTS2 BEX1 BMP4 BTN3A2 C3 CADPS2 CAST CCNA2 CCNB2 CCND1 CST7 CTPS1 CXCL10 CXCL11
CXCL9 DKK1 ECPAS ERBB2 EREG ESR1 FOSL1 GABPB1 GATA3 GBP1 GBP2 GPNMB GPX2 GRWD1 GZMB HMGB2 IGKC IGL IKZF1 IRAK1 JADE2 KANK1 KAZN KCNK1 KEAP1
KIF5B KRT13 KRT15 KRT5 KRT6A LTF LYZ MAFF MAPK13 MECOM MET MICALL1 MSMB MYC NFKBIA NUP62 PCLAF PDGFA PLK1 PODXL POSTN POU2AF1 PSCA PSMB8 RAD23B
RCN1 RGS5 S100A2 S100A7 S100A8 S100P SINHCAF SLAMF7 SLC27A2 SLC39A8 SLC7A1 SLC7A11 SLC7A5 SLCO1B3 SLCO4A1 SLPI SORD SPR STAT6 STC2 SUV39H1 SYT1 TF TIMP1 TLK1
TLR4 TM4SF1 TNFAIP6 TRIM29 TYMS UBE2E3 USP7 VEGFA VSNL1 ZBTB38
